Resveratrol_SW 1271
Homo sapiens, Harmonizome dataset Tahoe Therapeutics Tahoe 100M Perturbation Atlas

Resveratrol perturbation in SW 1271 cell line (Tahoe Therapeutics)

Set type: drug perturbation
Association: gene-drug perturbation associations by differential expression of gene following drug perturbation
Measurement: gene expression by RNA-seq

Increased expression (100):
- IGFBP3 (insulin like growth factor binding protein 3)
- DNER (delta/notch like EGF repeat containing)
- ANXA1 (annexin A1)
- NAMPT (nicotinamide phosphoribosyltransferase)
- HILPDA (hypoxia inducible lipid droplet associated)
- TXNRD1 (thioredoxin reductase 1)
- HSP90B1 (heat shock protein 90 beta family member 1)
- BASP1 (brain abundant membrane attached signal protein 1)
- DSCAM (DS cell adhesion molecule)
- DERA (deoxyribose-phosphate aldolase)
- EEF2 (eukaryotic translation elongation factor 2)
- CYTH1 (cytohesin 1)
- LPP (LIM domain containing preferred translocation partner in lipoma)
- CEP250 (centrosomal protein 250)
- MBNL2 (muscleblind like splicing regulator 2)
- SP100 (SP100 nuclear body protein)
- ANO6 (anoctamin 6)
- PCBP2 (poly(rC) binding protein 2)
- GBE1 (1,4-alpha-glucan branching enzyme 1)
- MBNL1 (muscleblind like splicing regulator 1)
- LUZP1 (leucine zipper protein 1)
- SSH2 (slingshot protein phosphatase 2)
- FAM13A (family with sequence similarity 13 member A)
- SMYD3 (SET and MYND domain containing 3)
- RAD50 (RAD50 double strand break repair protein)
- HSP90AB1 (heat shock protein 90 alpha family class B member 1)
- ZNF609 (zinc finger protein 609)
- ANKRD28 (ankyrin repeat domain 28)
- MAP3K5 (mitogen-activated protein kinase kinase kinase 5)
- PIKFYVE (phosphoinositide kinase, FYVE-type zinc finger containing)
- CLTC (clathrin heavy chain)
- ARL15 (ARF like GTPase 15)
- DYNC2H1 (dynein cytoplasmic 2 heavy chain 1)
- APLP2 (amyloid beta precursor like protein 2)
- WDPCP (WD repeat containing planar cell polarity effector)
- APP (amyloid beta precursor protein)
- DGKD (diacylglycerol kinase delta)
- PPP1R12A (protein phosphatase 1 regulatory subunit 12A)
- PYGL (glycogen phosphorylase L)
- MORF4L2 (mortality factor 4 like 2)
- P4HA1 (prolyl 4-hydroxylase subunit alpha 1)
- CEMIP2 (cell migration inducing hyaluronidase 2)
- SOD2 (superoxide dismutase 2)
- ZEB1 (zinc finger E-box binding homeobox 1)
- CAPRIN2 (caprin family member 2)
- PHLDB2 (pleckstrin homology like domain family B member 2)
- RALGAPA2 (Ral GTPase activating protein catalytic subunit alpha 2)
- YWHAE (tyrosine 3-monooxygenase/tryptophan 5-monooxygenase activation protein epsilon)
- AHNAK (AHNAK nucleoprotein)
- ESYT2 (extended synaptotagmin 2)
- SPAG9 (sperm associated antigen 9)
- RALGAPB (Ral GTPase activating protein non-catalytic subunit beta)
- KIAA1958 (KIAA1958)
- GOLGB1 (golgin B1)
- ZNF292 (zinc finger protein 292)
- TXNIP (thioredoxin interacting protein)
- XPO1 (exportin 1)
- CREBRF (CREB3 regulatory factor)
- MYH9 (myosin heavy chain 9)
- SPIDR (scaffold protein involved in DNA repair)
- AVL9 (AVL9 cell migration associated)
- NXN (nucleoredoxin)
- SEMA3A (semaphorin 3A)
- STAT1 (signal transducer and activator of transcription 1)
- ATM (ATM serine/threonine kinase)
- NEDD4 (NEDD4 E3 ubiquitin protein ligase)
- ATG7 (autophagy related 7)
- UACA (uveal autoantigen with coiled-coil domains and ankyrin repeats)
- NF1 (neurofibromin 1)
- TNIP1 (TNFAIP3 interacting protein 1)
- MYCBP2 (MYC binding protein 2)
- ARHGEF28 (Rho guanine nucleotide exchange factor 28)
- CANX (calnexin)
- TBC1D5 (TBC1 domain family member 5)
- NAP1L1 (nucleosome assembly protein 1 like 1)
- HNRNPU (heterogeneous nuclear ribonucleoprotein U)
- SCAPER (S-phase cyclin A associated protein in the ER)
- TRIO (trio Rho guanine nucleotide exchange factor)
- WDFY2 (WD repeat and FYVE domain containing 2)
- CDK5RAP2 (CDK5 regulatory subunit associated protein 2)
- ARHGEF12 (Rho guanine nucleotide exchange factor 12)
- TAF1D (TATA-box binding protein associated factor, RNA polymerase I subunit D)
- RAB5A (RAB5A, member RAS oncogene family)
- PPP6R3 (protein phosphatase 6 regulatory subunit 3)
- AKAP9 (A-kinase anchoring protein 9)
- FLNB (filamin B)
- IL1RAP (interleukin 1 receptor accessory protein)
- CEP290 (centrosomal protein 290)
- SYCP2 (synaptonemal complex protein 2)
- YAP1 (Yes1 associated transcriptional regulator)
- ABL1 (ABL proto-oncogene 1, non-receptor tyrosine kinase)
- KTN1 (kinectin 1)
- ZNF438 (zinc finger protein 438)
- RAD51B (RAD51 paralog B)
- PNN (pinin, desmosome associated protein)
- EPAS1 (endothelial PAS domain protein 1)
- AHR (aryl hydrocarbon receptor)
- MRE11 (MRE11 double strand break repair nuclease)
- FER (FER tyrosine kinase)
- TAF7 (TATA-box binding protein associated factor 7)

Decreased expression (100):
GAPDH TPT1 VIM POTEF ZC3HAV1 ANXA2 TMSB10 ERC2 SERPINE2 KCNMA1 PODXL HMGA2 HSP90AA1 ENO1 PRSS23 LMO7 RAI14 PRKCA PNRC1 ERO1A ZFHX3 TIMP1 ACTR2 TPI1 TM4SF1
BBX ABTB2 B2M DDX60 N4BP2L2 MTHFD1L PFN1 HNRNPC NALCN PRPF40A MAP3K2 PRR16 IER3 S100A6 MT2A FMN1 ACTG1 MAP4K4 SLC25A37 BTG1 TBCA WARS1 RSAD2 RPS8 GPATCH2L
UBC RPS21 DCBLD2 KLF6 ATP1B3 TRPC4AP BIRC6 TMEM14B JARID2 NLK RACK1 SMURF2 ZFAND3 SVIL LRP6 TTC14 CLIP2 ZCRB1 PTPN14 HNRNPK CDK6 SAR1A PURA DEK RPS13
LGALS1 IFIT2 HLA-B PTPRG GSK3B NT5E AGO3 RPS19 ARMH4 RPL9 CHD4 ENO2 ACER3 RORA S100A10 ISG15 CCDC50 RPS23 ZBTB20 CALM1 BIRC2 SNX14 ITGA2 MYO10 GNAS
